Gene set: CRCGN009_HEPG2_24H:D16
Species: Homo sapiens
Database: Harmonizome dataset Carcinogenome Chemical Perturbation Carcinogenicity Signatures
Description: acrolein 5.1 um perturbation at 24 h in HEPG2 (Carcinogenome)
Set type: small molecule perturbation
Association: gene-small molecule perturbation associations by differential expression of gene following small molecule perturbation
Measurement: gene expression by L1000 assay

Increased expression (35):
GSTZ1 RRS1 BACE2 AMDHD2 DCUN1D4 ABCC5 STK10 STAP2 PPARG HERC6 CLPX NR3C1 NOTCH1 DIPK1A MYLK C2CD2 HLA-DMA CXCL2 CYCS GPATCH8 DYRK3 SCRN1 SOCS2 LCN2 PRR15L
ABHD6 CHN1 CEP57 ACOT2 ANO1 CAPN3 DDX41 BANP CEMIP2 CCL21

Decreased expression (25):
- TM9SF3 (transmembrane 9 superfamily member 3)
- PLEKHJ1 (pleckstrin homology domain containing J1)
- FASTKD5 (FASTK mitochondrial RNA regulator 5)
- UGDH (UDP-glucose 6-dehydrogenase)
- LDHD (lactate dehydrogenase D)
- MRPS2 (mitochondrial ribosomal protein S2)
- TLR4 (toll like receptor 4)
- SNX11 (sorting nexin 11)
- DSG2 (desmoglein 2)
- ENOPH1 (enolase-phosphatase 1)
- FGFR4 (fibroblast growth factor receptor 4)
- MAPK13 (mitogen-activated protein kinase 13)
- CSK (C-terminal Src kinase)
- RFC2 (replication factor C subunit 2)
- PKIG (cAMP-dependent protein kinase inhibitor gamma)
- PRPF4 (pre-mRNA splicing tri-snRNP complex factor PRPF4)
- FBXL12 (F-box and leucine rich repeat protein 12)
- ITGB1BP1 (integrin subunit beta 1 binding protein 1)
- LSM5 (LSM5 homolog, U6 small nuclear RNA and mRNA degradation associated)
- FAT1 (FAT atypical cadherin 1)
- GRB2 (growth factor receptor bound protein 2)
- TLCD3A (TLC domain containing 3A)
- CRELD2 (CRELD disulfide isomerase 2)
- R3HCC1 (R3H domain and coiled-coil containing 1)
- ERAL1 (Era like 12S mitochondrial rRNA chaperone 1)
